Organism: Homo sapiens
Source: Enrichr library LINCS L1000 Chem Pert
Set type: genes differentially expressed after treatment with a drug or compound
Resource: https://clue.io/

Up-regulated or higher (44):
ACAA2 ADCK2 AHCYL2 AMDHD2 ANGPT2 AP2S1 API5 APOE ARHGAP11A ARHGAP33 ARHGAP35 ATP6V0A1 CARMIL1 CAT COPZ1 DDB1 DMWD EDEM3 EN1 ERG GPRASP3 HDGFL3 HMBS HSPG2 HUS1
IFT81 ITGB4 LAMB4 LHCGR NOTCH1 NPM1 NPM3 NR2F6 NRP1 NRXN2 NTRK2 PPP1R9A PTPRC QKI RNF19B TAF4 TRAPPC3 TSSK2 UTP14A

Down-regulated or lower (74):
IQGAP1, EML3, RPN1, WSB2, AP3S2, SPINK2, CD80, FAM162A, SHB, SDHB, SMNDC1, PLXNA1, FKBP4, COL10A1, IGHM, HPRT1, HAND2, SOX11, CCN2, SPAG7, HNRNPH2, WNT7A, BSPRY, EED, C12orf43,
ARHGAP25, BNIP3L, CMKLR1, STAT3, STAT5B, RASA1, CALM1, PHGDH, STAT1, TANC2, SSTR3, TP53BP1, TSPAN3, SLC22A1, USP14, SLC29A1, SIKE1, C2, EIF2B1, ICAM3, RFX1, LDB3, TALDO1, IL16, HSPH1,
MELK, PTPRK, ZNF586, PLSCR4, PCM1, MAP3K4, DNAJA3, CHIC2, CD6, CD63, ELK4, ADAM23, AFM, LAMP5, CBR3, EGFR, EPHA3, GRB10, DMAC2L, ATP8B4, AUH, CAPZB, JMJD6, HROB

Set: CPC004 HT29 6H-dorsomorphin dihydrochloride-10.0
